LJP005 HEPG2 24H-crizotinib-10
Homo sapiens, Enrichr library LINCS L1000 Chem Pert

Set type: genes differentially expressed after treatment with a drug or compound
Resource: https://clue.io/

Up-regulated or higher (97):
ACAT2, ACLY, ADAMTS1, ALDH2, ALDOC, AMACR, APOD, ARL6IP5, ATF3, BDH1, BID, CCL20, CCNG2, CD55, CD9, CEACAM1, CEACAM5, CEACAM6, CHST15, CLCA4, CLU, CST3, CYP51A1, DHCR24, DHCR7,
DPP4, EDEM1, ELOVL6, FBN2, FDFT1, FOXO1, FOXO4, GPX3, GSN, H1-0, H2AC6, HMGCR, HMGCS1, IDI1, IDS, IGHM, IL6ST, INPP1, INSM1, IRF7, ISG20, KLF6, KRT23, LDLR, LGALS3BP,
LPIN1, LSS, LTB, MAFF, MMP7, MMP9, MSMO1, MVP, MX1, MX2, NOS3, NPC1, NSDHL, NUPR1, OAS1, PERP, PGD, PLPP1, PLPP3, PRKCD, RAB11A, RASSF2, SC5D, SCAMP1, SCD,
SCPEP1, SELENOP, SERINC1, SLC7A11, SORBS3, SPP1, SQSTM1, SULT1A1, TBC1D4, TFPI2, TGFBR2, TGM2, TIMP3, TM4SF1, TMC5, TMEM87A, TRIB3, TWF2, VAT1, WIPI1, YPEL5, ZNF91

Down-regulated or lower (103):
ACTG2 ADGRG2 ASF1B ATAD2 BIRC5 BRCA1 CA2 CCNA2 CCNF CDC20 CDC25A CDC6 CDC7 CDCA4 CDK1 CDKN3 CEBPA CENPA CENPU CEP55 CHSY1 CKS1B COL1A1 COL1A2 COL3A1
COL6A3 CPS1 DHRS2 DLGAP5 DSCC1 DTL EIF5 ESPL1 EZH2 FANCG FEN1 GINS1 GINS2 GPAA1 H2AZ2 HELLS HLA-DQA1 HLA-DQB1 HMMR IFRD2 ITM2A KIF15 KIF20A LSM5 LSM6
MAD2L1 MCM10 MCM4 MELK MRPS16 MSLN MYBL1 MYBL2 MYCBP NDC80 NUP107 ODC1 OIP5 PBK PCLAF PLK1 POLA2 POSTN PRC1 PRDX2 PRIM1 PRPF4 PTGER4 RFC3 RFC4
RFC5 RNASEH2A RRM2 SCUBE2 SKIC8 SKP2 SMC4 SPDL1 SRSF7 STOML2 SULF1 SUV39H1 TACC3 TAGLN TK1 TMPO TNC TOP2A TOX TPRKB TRIP13 TYMS UBE2C UBE2S VCAM1
VCAN VRK1 ZWINT
